# CPC013 MCF7 6H-BRD-K71670746-10.0

Organism: Homo sapiens
Source: Enrichr library LINCS L1000 Chem Pert
Set type: genes differentially expressed after treatment with a drug or compound
Resource: https://clue.io/

Up-regulated or higher (29):
ADH5, APOBEC3G, ASRGL1, AVIL, BATF, C2CD5, CACYBP, CDC20, CDC40, CDKN2A, CEP68, DCUN1D4, DSG2, EDA, ENSA, FGA, INPP4B, ITGBL1, MIA2, NAXD, NFIB, NOTCH1, NPHP4, PTK2B, RASA1,
SMNDC1, TRIM13, VAPB, ZNF646

Down-regulated or lower (18):
ADAMTS8 ANK2 ASGR1 BDH2 CAPNS1 CNOT8 FAM163A IFT81 MTCL1 MTHFD2 NOP14-AS1 NTRK2 POLE2 PRNP TOX4 WDR83OS ZNF821 ZNF83
